Set: RNFT1
Species: Homo sapiens
Database: Harmonizome dataset LINCS L1000 CMAP CRISPR Knockout Consensus Signatures
Description: ring finger protein, transmembrane 1.  (NCBI Entrez Gene Database, 51136)
Link: https://ncbi.nlm.nih.gov/gene/51136
Set type: gene perturbation
Association: gene-gene associations by differential expression of gene A following perturbation of gene B
Measurement: gene expression by L1000 assay

Increased expression (250):
LTF, KRT19, LCN2, CHI3L2, HLA-DQA1, S100A9, RGS4, GABRP, CEMIP, MLF1, JAG1, CSTA, VEGFA, CXCL8, S100A8, DOK5, MMP7, CYP1B1, ALOX5, TFPI2, TRIB2, CHI3L1, BGN, LCK, CLEC11A,
MLPH, MXRA7, PTN, POU2AF1, STEAP1, MMP9, DSP, CCL20, PTK2B, TBC1D31, PLGRKT, IL2RB, S100A7, TFRC, CTNND1, ISYNA1, NAMPT, RGS10, CD3D, AKR7A2, PCOLCE2, EYA2, EPHX1, MREG, ARMCX1,
ITM2C, ID4, ENC1, OAT, NME5, NOTCH3, PTGES, TBXA2R, LTB, CRABP2, CCNB1IP1, KRT15, S100A2, KMO, VAV3, TCL1A, YBX3, IL2RG, CEP15, CD9, ST6GAL1, PGAM1, FXYD3, CDH3, NEBL,
ITGAM, TSPAN1, OPN3, SDHAF3, TMC5, SPOCK2, CTSH, G0S2, CTSK, COL6A3, IPO13, UCHL1, INHBA, COTL1, DACT1, GSPT2, GRB7, MSMB, WASL, NUDT11, GADD45A, RGS3, CXCL12, DIPK1A, MARCKSL1,
S100P, PRKAR2B, COL6A2, GPM6B, AEBP1, PRF1, MMP13, CCL15, SYNE3, FRZB, CCL5, GNLY, SNAI2, CRABP1, MPC2, PEG3, FOXC1, GRWD1, APOBEC3G, CST6, FKBP11, SLC5A6, SORBS2, PTP4A2, C1orf54,
GPRC5A, P2RX5, CLEC7A, WSB2, EFHC2, CDH1, LYN, PARM1, DNMT3A, MYB, ADD3, TMEM231, ALDH2, TPM4, SPINT2, TSNAX, DRC8, CLDN10, MUC1, COX7A1, AQP3, SELENBP1, DBF4, PITX3, ANK2,
SLC6A14, SMS, DRC9, KRT5, GPX1, SCD, SLC4A4, SELL, SERPINA1, ELF3, FOXJ1, DNAJB9, TPST2, CST7, SCN3A, TGFBI, GTPBP8, ACAN, HAS2, CCN3, SMAD7, IL17RB, SAT1, WFDC2, GALNT1,
TTC9, ALDH1A3, CDC42EP3, COG2, SMURF2, TIMM9, KRT14, PI3, SIGIRR, ECM2, LRRC8B, STK17A, SERPINF1, CD52, PENK, RCBTB2, FGF1, CD27, ALDH4A1, CYP27B1, UBE2E3, PSD3, HTRA1, RIMS3, PITPNC1,
ACAP1, GARRE1, AHR, RAMP1, FAIM2, PTMS, SMYD2, LPXN, TARP, DHRS3, UNC119B, S100A14, TPPP3, RNF19B, VTCN1, CLEC4A, ALDH3B1, PTEN, PTK2, RAB13, ARHGAP26, PRKCB, CAPN1, LPAR6, PLAAT4,
RAB25, ZNF226, TSPAN7, CD8A, COL21A1, RAB15, STK38L, GAP43, CLMN, PROM1, COL16A1, H2AC6, LY86, PRKCA, KRT13, ISLR, ST8SIA1, SPON2, CD3E, HMGA1, SIX2, DCUN1D4, MAZ, LSR, PGAP3

Decreased expression (250):
MAP7, BST2, AKR1C3, TGFBR2, CD40, DNAJA3, PRDX2, MTUS1, BEX3, KANK1, PDZK1, TNNC1, CHEK2, IFI27, AQP1, ALDH1A1, PDK4, MMP2, FOXF1, CGA, HSPB8, ITGA6, SELENOP, ITPR3, DOCK9,
VWF, CD36, VNN1, ERAP2, ETS2, IFIT1, SNX11, CAVIN2, AKR1C1, TPD52, ALCAM, CXCL14, MYH11, CDC20, GPX3, CD55, ABLIM1, GABRE, L1CAM, CLU, SLC38A1, LMO3, OSBPL10, LAPTM4B, PELI1,
FBN1, CD163, CADM1, COL4A6, NNMT, BTBD3, ACKR3, ISG15, LGALS4, PHACTR2, HMGCS2, LUC7L3, PDGFC, SRSF1, TIMM22, U2AF1, MX1, USP7, CASP10, APOC3, DAPK1, CBX1, ACTB, SIK1, TFF1,
ENPP2, TXNIP, PSMB8, GPC3, RPL10, PRG2, MYH10, FILIP1L, SCGB2A1, CNPY2, SCARB2, F2RL1, ABCB1, TSPAN13, MAN2A1, SLC27A2, CPS1, CRP, IFIT3, MEIS1, GSTA1, CXCL11, SLC26A2, CTSV, AURKB,
NXN, GBP1, NOTCH2, PDXDC1, APOA1, NKTR, CLDN1, COL4A5, GAPDH, SRGAP3, ID1, MTCL1, MCL1, CRK, IGF1, HNRNPU, GRIA2, DUSP1, PLA2G2A, PAWR, CARD10, CDA, UTRN, KLHL41, KLK5,
FNBP4, NAV3, EPB41L3, PAN2, ATP10B, EEF1A2, LSM5, CDK5RAP3, SOX17, NSFL1C, PACSIN3, ABLIM3, TENT5A, PDZD2, KRT20, SCGB1D2, TPD52L1, IMPA2, CYP3A5, RNFT1, CDIPT, DYNC1H1, TM4SF4, SHMT1, KLF5,
FABP4, CFH, GTSE1, ACP2, SFRP1, PLXNC1, FAM50A, HBB, ADCY9, GOLGA2, RNASEH2A, PEX3, PBX1, CDH17, PPL, CRCT1, UBE2I, CXCL10, BCAP31, SNX5, IARS2, RRBP1, ENO3, GAB2, GINS4,
SLC22A5, SETD5, SPON1, GOLGA4, PRSS21, GBP2, MYOF, AKR1B10, C3, PCK1, HDC, PSMC3, IDE, NAGK, CREB3L2, TFF2, CDH13, MYLK, MBD1, TIA1, TACC1, DSG1, ACTG2, ALDOB, CYP3A4,
CCNL2, CXADR, NID1, UGT2B15, CLC, CPE, MSL1, EIF4G1, SLIT2, SLC38A2, HMOX2, HIP1, PAFAH1B1, NPR3, MERTK, FGFR3, RIGI, APOB, PCMTD2, ELAVL1, ANXA13, GPR161, CCL8, KLF4, BRD7,
CALCRL, HSD17B2, GBA1LP, IGF2BP3, RASSF2, NBPF10, GIPC2, TOX3, SEMA4D, MFAP5, AKR1C2, PRC1, UCKL1, PTPRB, PLA1A, SRSF10, TUBG1, PHB1, BTNL8, TLE4, RASIP1, ELP1, H2BC5, ALDH18A1, RHOBTB3
